# EDF1

Organism: Homo sapiens
Source: Harmonizome dataset CM4AI KOLF21J CRISPRi Gene Perturbation Atlas
Set type: gene perturbation
Association: gene-gene perturbation associations by differential expression of gene A following perturbation of gene B
Measurement: gene expression by RNA-seq

endothelial differentiation-related factor 1. This gene encodes a protein that may regulate endothelial cell differentiation, lipid metabolism, and hormone-induced cardiomyocyte hypertrophy. The encoded protein has also been found to act as a transcriptional coactivator by interconnecting the general transcription factor TATA element-binding protein (TBP) and gene-specific activators. Alternate splicing results in multiple transcript variants. [provided by RefSeq, Jul 2013] (NCBI Entrez Gene Database, 8721)

Increased expression (243):
AKR7A3, HHEX, ADH4, NHLH1, OPRL1, NUPR1, CLDN14, AMDHD1, PTGER2, EMP1, SFTPD, BCAS1, MSMP, C6orf58, OR5A2, RAD9B, VWA5B1, FAM186A, LRRC8C-DT, IL18R1, SH3TC2, ABCA4, CFHR3, SLC52A1, AMTN,
TBX15, ADTRP, OSGIN1, MS4A4E, KNG1, SPINK6, CYP2E1, FGL1, RAX, DGAT2L6, ZNF503, SOX18, DUSP10, GJA10, CRYGA, SLC39A12, TMC3, ACY3, THEMIS, PRR29, SLC22A6, SPAG8, PMCH, TTLL2, C9orf152,
NCKAP1L, TKTL1, DAPP1, OR2J3, OLFM4, TAS2R1, MYCT1, HCRTR2, C11orf86, TPSD1, SNAI2, COXFA4L2, H1-6, H2BC1, ZNF728, HBG2, SCEL, HTRA4, TAF9B, CYP2C9, IZUMO1, TTR, SMIM41, NSG2, CIMIP2C,
SMIM32, EXOC1L, NOTCH2NLB, LOC122526780, H4C12, AKAIN1, ODAPH, CCDC190, TBXT, MROH5, HNF1B, TUBA3D, CFAP99, PCDHB11, PCDHA7, SLC22A16, C3orf80, HRH1, CD96, PARP8, NR1H4, VIT, IRF5, LTK, ACE2,
NPIPB8, OR10AG1, PTCHD3, GSC, CLDN22, CDSN, RASAL3, EDAR, SLC6A3, TIGIT, NIPAL4, SPATA4, MAB21L3, RANBP3L, TAT, KISS1, LRRK2, KLK12, UNCX, EGR2, F2RL3, MCCD1, FNDC1, CCL27, ZNF132,
AKR1B10, ZSCAN4, MRLN, POF1B, BTNL2, CRYBB3, CTAGE9, KLK2, FSHR, RBBP8NL, NKX6-3, PLA2G2A, CCNA1, OPALIN, MEPE, TTC24, TMEM255A, GJC2, FCER1G, ALDH3A1, QRFP, SVOP, SLC17A8, ITGAX, RRM1,
TPPP2, MORN5, CTSS, CTSF, PGR, TMPPE, SEZ6L, ZP2, AMER2, SLC38A11, CIB4, POTEI, ADGRF5, PPP1R3G, GREM1, XCR1, POTEE, GJB4, TEX35, ITPKA, VWC2L, FXYD3, WFDC13, OR1B1, LPAR5,
EBI3, ZNF404, CD3E, NPY5R, PCDHB15, NGEF, MTDH, STXBP5L, CCDC13, CD37, CACNB3, PRLR, ADSS1, PCDHB3, GSKIP, U2AF1, BMP7, MBNL1, NIFK, TSPYL2, ABITRAM, API5, NDUFA3, RCAN2, PPP1R21,
PIAS3, PXMP4, TMEM184A, GSTT2, PGLYRP2, DUSP13B, SCN3B, SLC7A10, FBLN1, EIF3I, PGAM2, TRIM5, NOX3, TAS2R30, SLC2A7, STAMBP, ZNF518B, CDKL5, SH2D4B, FAM229A, SPRING1, CLTCL1, EGLN1, ZNF395, FOXP4,
FOS, KANK1, SRGAP2C, LDAH, INTS7, AGO4, SLC4A4, ZCCHC17, SLC7A2, MEF2A, VPS54, SCRN1, NRIP1, PRAF2, BUB1, RBM8A, SIMC1, MRPS18B

Decreased expression (108):
CLIC2 OAZ3 DDX60 IRF4 RSPH6A RBM3 NUTM1 GALR3 ARHGAP15 FAM43B RUNX3 PDCL2 OR2A14 TMEM45B OR2A42 ATG4D DNAH1 PCDHB10 ACTL8 ARHGDIB CD19 TMEM61 ADAM8 ZGLP1 CADM3
KLK7 RAG2 P2RX3 KCNE2 SOD3 TRIM55 SEPTIN2 RPS14 EFR3A OSCP1 FIBP PPP3CB ZSCAN31 OTOGL ANO7 CNBP EDF1 GHRL UNC13D XKR7 GIT1 GPHA2 TUBD1 KIF3B RFC3
DISP1 COL7A1 ADAP2 RANBP9 PCDH19 SLC35F6 DBI PROK2 ITGA5 IFT70A ZNF565 LBP NOL3 RWDD2B CCDC157 SMARCA4 MMP14 ZNF296 LRRC66 TSNAXIP1 KIRREL2 BOP1 ANKIB1 UBN2 FOXN2
RCN2 RNF14 CBX7 ZNF226 ACAP3 DDAH2 SLC25A29 SECISBP2 SLC22A4 LY6G5B FBXO6 SLC25A18 PCNX3 VILL MPI TPM4 UBA52 WDFY1 IDH1 ZNF254 CSRNP3 PLD5 DAZL CCDC73 NDRG3
CD163L1 DENND6B RAVER2 SOX8 SRRM1 HACD1 IDS FGF2
